digitoxigenin
Homo sapiens, DSigDB

Evidence: expression signature from Connectivity Map microarrays

Down in HL60 cells (722):
LCMT2, IMP4, FPGT, VIPAS39, NCF1C, QTGAL, SRD5A1, PGM3, MIR1236, DKC1, CD300A, SLC37A4, MIR1306, NSUN5, ORC5, EXOSC8, PPP1R3D, MAN1A2, EMC2, APPBP2, PCDHGA9, TNS1, SRSF3, PCDHGA3, RAC2,
DSCC1, OTULINL, KNOP1, CEP68, UTP6, PER2, KDM7A, ST6GAL1, TRIM8, ECI2, ZNF23, DGCR8, OXLD1, TRAF3IP3, GEMIN2, CDC123, THEMIS2, NELFE, KRIT1, MTERF1, UBE2I, UFL1, BRCA2, ZYX, MIR4707,
POLR3E, NKAPD1, MRM2, PRDM13, HTRA2, CHST12, NCF4, TRIM14, CES2, LOC100505991, CD9, CCDC51, EPRS1, RGS19, MKS1, UGDH, ARMCX5, ERI2, MAPKAPK3, SRSF8, NR2F2, LACTB2, ACSL3, TOMM70, MAP4K4,
GNB5, CEP63, TRIM68, COA4, HMMR, ZBTB24, NBN, ZNF45, TIMM9, PRKAA1, ALDH3A2, OSER1, TREX1, SKP2, PLAU, NUP98, SUPT16H, COG2, DUSP7, THAP7, HLTF, MRPS12, WDR43, AASDHPPT, ASCC1,
H3-3B, AIMP2, TCEA2, PCDHGA4, MYB, PRORP, LOC100506403, MCMBP, HGH1, NUDT6, UMPS, CDKN2C, TSR1, OIP5, EIF3M, RGS10, TM2D3, C2CD5, PTPN18, DET1, SYNCRIP, ABHD11, CRYBB2P1, PCDHGB6, CTDSP1,
FUT4, CYTH4, FARSA, PIGV, TMEM158, NAGK, MUTYH, DCTPP1, APEX1, PRDM4, U2SURP, CDC42EP3, LXN, CBR1, PRMT5, ALOX5, PEX12, SLC7A6, FKTN, HIRIP3, IL17RA, SFXN3, STX7, RNASEH2A, TARBP1,
VPS13A, ABCF2, SAMM50, EHD4, USP1, MT1E, MRPL46, SLC35A5, PDCD5, F8A1, PKD2, RPP40, UTP25, TMPO, FADD, ADORA2B, FYN, ARHGAP1, CSK, TFB1M, GRHPR, MIA3, MSTO1, CSTF2T, GTF3C2,
DNAJC17, SECISBP2L, CNPY2, MXI1, PCDHGA12, GYG1, ADPRM, RHOQ, APPL1, WDHD1, ADSL, C9orf78, MRPS18B, PWP2, REST, FRAT1, CCDC90B, METAP2, UBAC1, NT5C1B-RDH14, LIMA1, FANCL, UTP14A, TSPYL4, INAVA,
ARHGEF40, SMAD1, PCMTD2, SLC2A3, STARD7, NOTCH2, SERPINB10, EXOG, ZSCAN32, SERPINB1, ZNF473, CLCN3, HSPA8, GOLGA5, HIBCH, GLUL, PCDHGA10, RHOF, PGRMC2, CTBP2, NEK1, GEMIN4, MGAT1, CBR4, SRSF7,
TMEM243, CCPG1, CCNA1, VPS37A, TRAV20, DYNC2LI1, TNFAIP1, GTF2E1, NSUN5P1, HPS6, RSAD1, ACTR10, PTH2R, KIFBP, PAIP1, DIMT1, IFT46, PCDHGA5, PRR3, THAP11, JADE2, CEP55, TEFM, TLE1, FANCF,
SLC26A2, NSUN5P2, PAICS, JRKL, DLD, GTF2H4, PCNX4, SPDL1, H2AC6, REXO4, DDIT4, TOM1L1, IMPACT, PJA1, GFI1, PWP1, TRIM27, TRGC2, SGF29, MKKS, GLRX, UBL4A, SYNE3, LGALS8, SOX4,
BRCA1, MIR612, RBL2, DCUN1D4, PIGC, KEAP1, SLC25A32, NIF3L1, SLC2A14, METTL13, MLH1, PDCD2, PATZ1, POLR1G, SYK, UBR7, PCDHGB3, PLIN2, MPPE1, GCOM1, WDR41, PCDHGC5, SLA, PTPN6, ZNF544,
WDR74, PAAF1, N4BP2L2, CR1, SIGLEC7, EIF2B1, C2orf68, HEATR6, POLR3B, SSX2IP, LYST, ZNF529, METTL3, ZNF277, WTAP, EAF2, NEAT1, LMO2, KRCC1, POGLUT1, PDS5B, ACAA2, S100PBP, DNAAF4-CCPG1, TEX264,
CCDC86, TPM1, CTC-338M12.4, NOP16, WDR1, TMEM43, DIDO1, SWAP70, MINPP1, VEZF1, PPOX, WDR3, GATA2, MAT2A, FBXW2, RRM2, XPC, FBXO9, PALB2, TARP, TNFRSF21, DYNLT1, CEBPA, PCDHGA8, CHAC1,
PCDHGA7, PNN, ZFP36L2, NOL7, RDH14, PCDHGB5, TIA1, MSH6, GLIPR1, DARS2, RBM12, KCTD12, LCMT1, SSH1, INSIG2, PNO1, KANK2, EPOR, RFC2, IVNS1ABP, ANXA4, PAGR1, C6orf120, RAD17, GRAMD4,
COMMD3, TST, CUL3, C11orf21, HSPBAP1, CAMSAP1, RGS1, NSMCE4A, MIS18A, TRAJ17, SAC3D1, CYREN, ZNF302, PCDHGA6, EIF2S3, HPF1, RMND1, KLC1, DDX52, NFE2, PRKD3, ARHGEF6, HEATR3, KIF21B, ZNF587B,
SEH1L, ABL1, CPT2, HMBS, ZNF395, CALHM2, POLR1HASP, DIXDC1, PANK2, LRRC8D, GPR63, COX20, CCL2, KDM5B, POLDIP2, SNHG17, TMA16, NLRX1, FAM13A, NDST2, MAK16, BLMH, RCL1, GIN1, DNAJA3,
TMEM186, JAG1, TBC1D30, PDSS1, MCUB, CENPF, TUBGCP5, INHBE, DKK2, PCDHGC4, RAB11A, HECTD3, LAIR1, PDGFC, DUS4L, PCDHGA1, PCDHGA2, ADH5, USP9X, MRS2, FEM1B, CD58, PCDHGB7, CDT1, IFI16,
PCDHGB1, CCNE2, ACVR1, MTMR4, CHFR, HDHD5, DNAAF2, ANKRD46, PARG, EIF3A, DDX50, DAG1, ZC3H14, MYC, SCO2, OSGEPL1, MSTO2P, PLEKHO1, VSIG4, ATMIN, CBY1, RETREG2, BCL11A, COG8, TJP2,
FBXL15, MSRB1, LIAS, MRPL57, SLC2A5, CEBPE, NUDT13, ZNF7, RANBP2, ADSS2, RRP7A, URB2, ADAT1, SPC25, MRPL17, SNORA70, FBXO16, ARMC8, NETO2, EIF2S2, NLE1, HHEX, SLC5A3, ABHD10, CD14,
PNISR, PCDHGB4, H3-3A, FANCE, PDGFA, CDC16, TRIM66, POLI, CLIP1, HAUS4, ORAI3, SYNJ2, NUP37, AKAP11, MRPL58, BHLHE40, DDX28, ELK3, FBXL14, SNORD14C, DHRS1, PRIM1, NAE1, ZFAND1, SNORD14D,
POP1, PSME4, PELO, OXSM, ZNF512B, TPRKB, MAP7, TK2, MSH2, TRMT61B, RTF1, NOL8, PAFAH1B1, KLHL9, F8A3, KIFAP3, NFX1, RGS13, TRAK2, SNX17, CZIB, NCF1B, POGLUT2, ENOSF1, MRPL15,
MRPS31, UCHL5, ANP32A, ASH2L, RPL10, NMI, MTFR1, TRAC, SEPHS2, MIR4738, EFL1, ZW10, POP5, POLR1E, RFX5, MSL1, MOCS2, GRSF1, MAP3K7, SNX4, LANCL1, PCDHGC3, MED7, MIR664B, ATIC,
ADO, CX3CR1, SMIM8, NIPA2, F8A2, ZNF589, TRMT1L, BRD3OS, SH3GLB1, PALM2AKAP2, MANSC1, MED20, EHMT2, LOC101060521, UBA5, RBFA, DUSP11, TTC31, MRPS2, EXOSC7, CACNA2D3, ZBED5, SELPLG, MEN1, NPIPB3,
SNORA56, LMNB1, C17orf75, SRSF10, URI1, DCLRE1A, PEX11B, CPOX, KHNYN, PES1, DMAC2L, HNRNPA0, EIF4ENIF1, LTB, PHOSPHO2-KLHL23, ANGEL2, TLCD3A, GATD3, TASOR, CDK4, EXOSC2, METTL1, SP110, POGK, GLRX3,
FBXO38, RUNX1, WDR77, GLRX2, MRPS30, KLHL23, RRS1, WDR12, TBC1D31, CDC7, RWDD2B, CWF19L1, WDR5B, EIF2B3, HK2, TRIB2, INTS5, CITED2, DHRS3, LINC00339, LONRF1, BRCC3, CUL5, PSMG1, RNF170,
GORASP2, RIOX2, MGAT4B, IKZF1, PECAM1, PSMD4, DUSP6, NCF1, PLEKHA2, NMD3, PDE3B, PREP, MCRS1, MARCHF8, CCSER2, RIOX1, PTCH1, PEX1, CRYZL1, STAMBP, SLK, PIK3C2B, BCKDK, AP5M1, WT1,
PCDHGA11, MRPL9, UFSP2, NR1H2, OSGEP, PRUNE1, CBFA2T3, POLR2M, RAD51C, PCK2, FUT7, MAP7D3, PRELID3B, KLF11, CUTC, GLT8D1, IFT38, PCDHGB2, AKIP1, AGGF1, DICER1, EXOSC4, ASF1A, BAX, MTCL2,
ATG4A, MRPL34, TSEN2, RAN, EPS15, SETD6, SUB1, MPHOSPH9, TRIB3, HILPDA, SLC1A5, FLI1, TGFBRAP1, TMEM267, CCR2, PDF, ZNF248, ZNHIT3, BMP2K, AKAP1, GEMIN6, KBTBD11

Up in HL60 cells (421):
ABAT, ABO, ACTG1P4, ADNP2, AGO3, AKAP10, AKAP8L, ALDH8A1, AMD1, AMY1A, AMY1B, AMY1C, AMY2A, AMY2B, ANKLE2, ANKRD12, ANP32E, AOC2, AOC3, AP1G1, APP, AQP9, AREG, ARHGAP26, ARID3B,
ARID5B, ARIH1, ARK2N, ARPC4-TTLL3, ARPP19, ATF7IP, ATG2A, ATP1B1, ATP6V1G2-DDX39B, ATRX, AURKA, AVL9, AVPI1, BAG4, BCL3, BCLAF1, BDNF, BIN3-IT1, BIRC3, BPI, BPNT2, BPTF, BRD2, BRD4, BTBD18,
BTBD7, BTG2, BTN2A1, C21orf91, CALR, CASP1, CASP4, CBX5, CCDC88C, CCL20, CCL4, CCNL1, CCNL2, CCNT1, CCNT2, CD83, CDKN2AIP, CEP135, CEP152, CEP350, CEP43, CGGBP1, CHD1, CHD8, CHTOP,
CKS2, CLEC4A, CLK1, CLK3, CLK4, CNOT4, COIL, CPD, CRCP, CREB1, CREM, CRK, CSNK1A1, CTSK, CXCL2, CXCL3, CXCL8, CYLD, DAPP1, DCAF15, DCP1A, DDAH2, DDX39B, DDX3X, DDX52,
DIDO1, DIS3, DNAJA1, DNAJB4, DPP8, DUSP2, DUSP8, DYNC1LI2, EEA1, EED, EFNB2, EGR1, EGR3, EIF1, ELF1, EP300, EPHA4, ERO1B, ETF1, ETNK1, ETS2, FAF2, FAM193B, FAM53C, FAN1,
FBXO3, FBXW7, FCAR, FLCN, FNDC3A, FOS, FOSB, FOSL2, G0S2, GABARAPL1, GABARAPL3, GABPB1, GADD45B, GAL, GCH1, GEM, GLA, GLS, GMEB2, GOLT1B, GON4L, GPATCH1, GPATCH2, GSDMB, GTF2B,
H2AC17, H2AC4, H2AC8, H2BC5, HBEGF, HBP1, HBS1L, HIC2, HIPK2, HIVEP1, HIVEP2, HMGCS1, HMGXB4, HNRNPD, HOXA5, HUS1, ID2, ID2B, ID3, IER5, IFIH1, IKZF5, IL1A, IL1B, IL23A,
IL6ST, ILF3, INSIG1, INTS6, IP6K2, IRF2, JUN, JUNB, KANSL1L, KAT6A, KDM5A, KDM6A, KDM6B, KIF18A, KLHL24, KMT2A, KPNA4, KRT10, KYNU, LAMTOR3, LAX1, LDLR, LINC00921, LINS1, LOC100129518,
LOC100130872, LOC100996792, LOC441155, LONRF3, LPAR2, LRIG2, LRP5L, LRRC37A3, LSS, MAFF, MAP2K3, MAP3K8, MARCKS, MBD4, MCL1, MCTP1, MED1, MED17, MICOS10P1, MKI67, MORC3, MTF1, MTF2, MTHFD2L, MVK,
N4BP2L2, NAB1, NACA, NCOA3, NDUFB8, NECAP1, NEU1, NFAT5, NFKB1, NFKB2, NFKBIA, NFKBIE, NFYA, NGLY1, NR2C2, NR4A1, NR4A2, NR4A3, NRF1, NUMA1, NUP58, NUP88, NUP98, NXF1, OGA,
OLR1, PAFAH1B1, PANK3, PANK4, PBRM1, PCBP2, PCNX1, PDE4B, PER1, PHACTR1, PIAS1, PKD1P1, PKN2, PLAUR, PLCB4, PLK4, PMAIP1, PNISR, POLH, POU2F1, PPM1D, PPM1E, PPP1R12A, PPP1R15A, PPP4R3A,
PRDM10, PRDM2, PRG2, PRP4K, PRTN3, PSEN1, PSPC1, PTGER3, PTGS2, PTX3, PUM1, RAB14, RAB2A, RAB7A, RAB8B, RABGAP1L, RBBP5, RBBP6, RBM14-RBM4, RBM15, RBM25, RBM3, RBM4, RBM5, RC3H2,
REL, RELB, RIT1, RND1, RPA4, RPGR, RPS6KB1, RSF1, RSRC2, RSRP1, RYBP, SAFB2, SAMSN1, SAT1, SCG5, SDF2, SEC24A, SERPINB2, SETX, SFPQ, SFSWAP, SGK1, SIK3, SIRT1, SKIL,
SLC25A44, SLC4A7, SLX1A-SULT1A3, SLX1B-SULT1A4, SMARCA4, SMC4, SMG5, SMG7, SMIM7, SMURF1, SNIP1, SNORD84, SOD2, SON, SOS1, SPAG9, SPON2, SPRY4, SPTLC3, SRRM1, SRRM2, STAG3L1, STAM, STK17B, STX6,
SULT1A1, SULT1A3, SULT1A4, TAF1A, TANK, TAS2R10, TBX19, TCF25, TGFBR3, THAP1, THAP3, THBS1, TIPARP, TM2D1, TMEM87A, TNFAIP3, TNFAIP6, TNFRSF10B, TOB2, TOP1, TPM2, TRA2A, TRAK1, TRAPPC10, TRIM38,
TRIP11, TSC22D2, TSPAN13, TTLL3, TUBB2A, TUFT1, TUT7, TWF1, TXNIP, TXNL4B, UBAP1, UBE2H, UBXN1, UGCG, USP15, USP36, VCPIP1, WASL, WDR47, WDR48, XPO4, YES1, YRDC, ZBTB11, ZBTB17,
ZBTB40, ZBTB43, ZC3H11A, ZC3H12A, ZFAND5, ZFP36, ZMYM5, ZNF10, ZNF143, ZNF222, ZNF230, ZNF263, ZNF267, ZNF281, ZNF324, ZNF335, ZNF430, ZNF451, ZNF609, ZNF669, ZNF764

Down in MCF7 cells (376):
ABHD10 ACP6 ADARB1 ADAT1 ADO AGGF1 ALAS1 ALCAM AMIGO2 ANGEL2 ANKRA2 ANKRD36B ANKRD46 ANKRD49 ANKRD6 APAF1 APEX2 ARMC8 ARMCX1 ARMCX5 ASB13 ASF1A ASTE1 ATMIN B3GNT2
BBX BLM BRCA1 BRD3OS BRMS1 C2CD5 C6orf120 C7orf25 CAMSAP2 CANT1 CASP8 CBR3 CBY1 CCDC15 CCDC51 CCDC90B CCNF CDC16 CDKN2C CENPI CEP57 CEP63 CEP68 CEP83 CES2
CETN3 CNPY2 COG2 CPOX CPT2 CSK CSRNP2 CTC-338M12.4 CUL5 CYREN DCLRE1A DDX28 DENND2D DET1 DIP2C DNAAF2 DNAJA3 DNAJC16 DOLK DROSHA DSCC1 DUS2 ECI2 EEF2KMT EGR3
EHD3 EIF2B3 EIF3A EIF4ENIF1 EIF5 ELK3 ELL3 ELOA ELP1 EMC2 EOLA1 EOLA2 EPS15L1 ERI2 ESS2 EXT1 F8A1 F8A2 F8A3 FADD FAM86B1 FAM86B2 FAM86C1P FAM86DP FAM86FP
FANCF FANCG FANCL FASTKD3 FBXL4 FBXO38 FBXO9 FBXW2 FEM1B FJX1 FLAD1 FPGT FUT8 FYCO1 GABPB1-IT1 GCA GEMIN4 GEMIN6 GGCX GLRX2 GOLGA1 GOLGA5 GOLIM4 GREB1 GTF2E1
GTF2H2 GTPBP3 HEATR6 HIRIP3 HOXB7 HOXC6 HPF1 HSPA1A HSPA1B HSPBAP1 ICE2 IDH1 IFIH1 IFIT5 IFRD1 IFT38 INTS3 INTS5 IVNS1ABP JADE2 KANK2 KHNYN KNOP1 KRCC1 KRIT1
LARP4B LCMT1 LCMT2 LIAS LOC81691 LRRC8D MACF1 MAK16 MAP3K7 MAP6D1 MAPKAPK5-AS1 MAT2A MAX MBD4 MCM3AP-AS1 MCRS1 MEAK7 MED7 MEIS1 MEN1 METTL13 METTL5 MGAT5 MID1 MIEF1
MIR1236 MKKS MLH3 MLYCD MOCS2 MORC2 MPPED2 MREG MROH7 MROH7-TTC4 MRPL46 MRPL58 MRPS31 MTCL2 MTIF2 MTMR4 MTR MTSS1 MUTYH MYB NAGK NAP1L2 NAT1 NBPF1 NEDD9
NELFE NFATC1 NFX1 NGLY1 NINL NKAPD1 NLE1 NMI NOL12 NOL3 NOL8 NOTCH2 NSMCE4A NSUN5 NT5C1B-RDH14 NUFIP1 ORC3 ORC5 OXLD1 OXSM PAAF1 PAFAH1B1 PAGR1 PAIP1 PAK1IP1
PALB2 PASK PATZ1 PCF11 PCYOX1L PDCD11 PDCD2 PDCD6 PDGFA PDSS1 PDZK1 PELO PEX1 PEX11B PIK3R1 PMS2 PMS2CL PNMA1 PNN POGK POLG2 POLI POLR3B POP1 POT1
PPP1R10 PPP1R3D PRDM4 PRIM1 PRORP PRR15L PRR3 PSMA2 PTCD2 PTP4A2 PWP1 PYROXD1 RAB27A RAP1GAP2 RDH14 RFC4 RFX5 RGS3 RHOBTB1 RIOX1 RIOX2 ROBO1 RPP40 RRS1 RSAD1
S100PBP SAC3D1 SACS SAMM50 SAXO6 SCO2 SEH1L SETX SIDT2 SIKE1 SLC24A1 SLC25A28 SLC33A1 SLC37A4 SLF2 SLK SMUG1 SOCS2 SP100 SPC25 SPDEF SRGAP2 SRGAP2D SRSF3 SRSF7
STARD7 STK10 STN1 SUOX SURF2 TAF11 TASOR TBC1D16 TBC1D22A TBC1D30 TBC1D31 TBCCD1 TBL1X TDRD7 TECPR2 TFB1M TFIP11 TGFBRAP1 THAP7 THYN1 TIA1 TMCC1 TMEM177 TMEM187 TNFRSF21
TRAPPC12 TRIM16 TRIM27 TRIM45 TRMT1L TRMT61B TSEN2 TSSK2 TTC4 TTI1 TXNRD3 UBE3B UBL4A UCP2 UFL1 VIPAS39 VPS33B VRK3 WDR3 WDR37 WDR5B XBP1 XPA ZBED8 ZBTB14
ZBTB24 ZBTB3 ZC3H14 ZC3H4 ZCCHC2 ZFP64 ZIC1 ZMYND8 ZNF133 ZNF184 ZNF23 ZNF239 ZNF248 ZNF277 ZNF302 ZNF318 ZNF45 ZNF500 ZNF587B ZNF623 ZNF75D ZNF839 ZSCAN16 ZSCAN32 ZSCAN9
ZXDC

Up in MCF7 cells (328):
ACVR2A ADIPOR2 ADM AHR AKAP8L AKAP9 AKIRIN1 AMD1 AMOTL2 ANKRD12 ARFGEF2 ARIH1 ARPP19 ATAD2 ATF3 ATF7IP ATG12 ATP1B1 ATP2B1 ATP6V1A ATP6V1G2-DDX39B AVPI1 BCL6 BHLHE40 BRWD1
BTG1 CCDC186 CCN1 CCNG2 CCNL1 CCNL2 CD55 CDKN2AIP CEP152 CFDP1 CGA CHTOP CITED2 CLDN1 CLK1 CLK3 CLK4 COQ10B CREM CRK CTDSP2 CTTN CWC25 CYP1A1 CYP1B1
DAPK3 DCP1A DDX39B DDX3X DLX2 DNAJB4 DNAJB9 DUSP1 DUSP3 DUSP4 DUSP8 EDN1 EDRF1 EEA1 EED EFNA1 EFNB2 EGR1 EIF1 EIF2AK3 ELF3 ENSA EP300 EPHA2 EPHA4
ETNK1 FAM193A FERMT2 FLRT3 FNIP1 FOS FOSL2 GADD45B GDF15 GEM GOLGA4 GPATCH3 GPR107 GPR37 GPRC5A GRB7 GTF2B H1-2 H2AC18 H2AC19 H2AC4 H2AC7 H2AC8 H2BC10 H2BC21
H2BC4 H2BC6 H2BC7 H2BC8 H3C1 H3C10 H3C11 H3C12 H3C2 H3C3 H3C4 H3C6 H3C7 H3C8 H4C1 H4C11 H4C12 H4C13 H4C14 H4C15 H4C16 H4C2 H4C3 H4C4 H4C5
H4C6 H4C8 H4C9 HBP1 HCFC2 HES1 HIC2 HMGCS1 HNRNPA1 HNRNPD HOXC13 HSF2 HSPA13 ID1 ID2 ID2B ID3 ID4 IER2 IER5 IFNGR1 IKZF5 IL6ST INSIG1 IP6K2
IRS2 ITCH JUN JUNB JUND KAT6A KDM3A KDM6A KIF18A KLF10 KLF5 KLF6 KLHL20 KLHL24 KMT2A KPNA4 LAMTOR3 LDLR LINS1 LRIG2 MAFF MAFG MAP1LC3B MAP7D1 MARCHF7
MCL1 MCM4 MED13L MED21 MED6 MEF2A MIR22 MIR22HG MIR612 MIR637 MORC3 MSL2 MTF2 MYLIP N4BP2L2 NACA NCALD NEAT1 NEU1 NFAT5 NFKBIA NFYA NFYB NR3C1 NR4A2
NR4A3 NUP160 NUP50 NUP58 OCLN OGA OSER1 OVOL1 OVOL2 PAXBP1 PCDH9 PCIF1 PDP1 PDS5B PEX13 PHLDA1 PHTF2 PI4K2A PLAGL2 PLPP3 PNRC1 POFUT2 POU2F1 PPM1B PPP1R15A
PPP3R1 PRDM10 PRSS22 PSPC1 PTBP2 PTPN21 PUM1 RABGGTB RAPGEF6 RARG RASSF1 RBM15 RBM48 RBM5 REL RGPD3 RGPD4 RGPD5 RGPD6 RGPD8 RGS16 RHOBTB3 RIOK3 RIT1 RLF
RSF1 RSRC2 RYBP SAT1 SC5D SEC24A SEL1L2 SERTAD2 SERTAD3 SF1 SFPQ SGPP1 SIK1 SIRT1 SKIL SLC19A2 SLC35F5 SLC38A2 SLC6A6 SMCHD1 SNIP1 SNORD84 SOCS5 SON SOX4
SPEN SPTAN1 STK17B STRN3 STX3 SUN1 SWAP70 TAF1A TCF25 TCF7L2 TENT5A TGFB2 THAP1 THBS1 TIPARP TMEM87A TNFRSF10B TOPORS TRAF4 TSC22D2 TUFT1 TXNIP UBE2H UBXN7 VCPKMT
VEZF1 WAC WEE1 XIAP YAF2 YAP1 YPEL5 YRDC YTHDC1 ZBTB10 ZBTB11 ZBTB17 ZBTB40 ZBTB43 ZC3H7A ZFP36 ZFX ZFY ZMYM2 ZMYM5 ZNF143 ZNF281 ZNF292 ZNF335 ZNF430
ZNF586 ZNF654 ZNF764

Down in PC3 cells (694):
H3-3B, DRC9, SLC25A28, SSX2IP, PCGF2, ZNF473, MTCL2, TRIB2, PDCD6, RSRC1, DPY19L2P2, ZNF318, CARMIL1, GLMN, DPH3P1, ANP32A, ABCC5, PEX1, TYW2, EIF4ENIF1, GJA9-MYCBP, CUL4A, PELO, NAP1L2, MAN1A2,
KCTD12, TGFBRAP1, PCDHA2, ANOS1, RNFT1, SSPN, JRKL, IVNS1ABP, RAD54B, MORC4, KLHL23, TRIM27, SIPA1L1, TNFRSF11A, NIF3L1, HPF1, TMSB15A, CENPF, PBX1, LCMT2, FAN1, TNFAIP8, PRKCH, PLEKHJ1, FASTKD3,
TRADD, AKAP11, TBC1D12, BLTP1, STXBP3, SNORD115-13, ARB2A, ERCC8, CCDC51, FMR1, UBE4B, PGK1, RBL2, C1orf174, PIN4, EOGT, PEX7, STK17A, SOWAHC, VPS37A, MPDZ, MAGEA3, PAPOLG, UTP18, PARP12,
EPS15L1, MAT2A, UBE2D4, CETN3, SNORD14C, SNRPN, MPZL1, MORC2, MZF1, CBR4, CREBL2, LDB1, RPL37A, CLASP2, PTGFR, HERC5, AGMAT, DHX40, NAV3, PDE4DIP, MREG, LONP2, MIA3, POLQ, SNORD107,
ABT1, LOC100507577, FPGT, RC3H2, PRRC1, EFNA5, USP46, STAT1, SCRN3, APAF1, MEAK7, BLVRA, ACOX3, MACROH2A1, ZBED8, C17orf75, VCAN, MARF1, PAAF1, NDRG3, BBX, BICD1, MARCHF8, OSBPL11, MBD5,
MRS2, RBM4B, CAMSAP1, LOC100996761, CD44, PSD3, ZNF365, MRPL39, ZC3HAV1, DHX29, ISL1, BICD2, NUDT4, VASH2, ARHGEF9, MBD4, PKP4, TRMT1L, DRAM1, MRTFB, MYCBP, BCL7A, RETREG2, DBT, GEMIN2,
DNAAF2, CUTC, NFE2L3, TRIM33, DDHD2, TTC31, PKNOX1, LINC00339, HHEX, PCDHA13, POLR3B, BLTP2, AUNIP, FZD3, DPH5, IGSF3, CCNA2, ENGASE, SP100, ELOVL6, MAP4K4, ATG5, TBXA2R, SQLE, PSMA2,
RB1, SLC25A36, CYP26B1, SUOX, TBC1D3P1-DHX40P1, GID4, IL1B, UBE2I, RNASEH2B, RAB2A, SEC23IP, CNDP2, PLEKHA1, GTF2H2, DHX9, CAMLG, CLN5, PICALM, SLC35E3, RIOK2, DNAJA3, ITPR2, POGLUT2, NHLRC2, HIBCH,
ASAP1-IT1, RIOX2, HSPA8, ANKRD46, SDHC, SRSF11, PCDHA4, DIXDC1, WT1, SNUPN, TRAF5, EPRS1, GHR, RHOBTB1, TMSB15B, MCM9, DUSP4, ALMS1, ERI2, OXLD1, POLE2, C6orf120, PCDHA9, TMEM186, ACSL3,
CAMKK2, BTN3A2, PYROXD1, GOLGA6L9, PCDHAC1, NBEA, NXPE3, RIN2, LOC100996724, TTC28, INTS7, IFIT1, ZNF184, GOLGA6L10, HPGD, MBP, TRMT2B, LRRC8D, OGDH, SNHG14, ZNF239, ALDH3A2, SRGAP2D, FANCL, GOLGA6L4,
RESF1, SMIM8, DMAC2L, C1orf35, MAGEH1, AGGF1, LARP6, PLEKHA2, TTF2, TRIM52, ICE2, FAM114A1, MID2, ZSCAN32, MSRB2, SEL1L, CCDC6, STX2, TAF5L, DNAJC16, SMARCA2, TRIM68, CEP63, ESS2, KRCC1,
RAD17, KPNA1, KIZ, PHOSPHO2-KLHL23, PCYOX1L, TMEM70, TMEM168, GCFC2, MCM3AP-AS1, BAG5, BICRAL, KLF11, WDR5B, H3-3A, HOXA9, PDCD2, NAT1, PASK, SGCB, BCL11A, RNF170, SYNM, WDR3, IRS1, TAF9B,
TIA1, SPRY1, SEC23B, ERAP1, ANGEL2, KBTBD4, UBE3B, WAPL, JADE2, PJA1, GRSF1, WIPI1, MKS1, PRDM4, GPR137B, ERLIN2, TRAK2, NAGK, RAB27A, PPP2R5C, RBM12, CCPG1, GPSM2, HNRNPDL, CENPI,
TSSK2, MIR4738, ZC3H14, MPHOSPH9, IFT38, BRD3OS, AKR1C3, TGIF2, DTX4, TDP1, ZBTB24, ZNF302, RPUSD2, HEY1, DIDO1, UFL1, INPP5F, GGPS1, PEX12, SACS, THAP10, ZC4H2, GTF2E1, TCF3, TBL1X,
MTMR4, HDAC4, TBCCD1, TSEN2, HS3ST3A1, SNORD115-7, UBR2, RGS4, ZNF696, PDK3, AP1AR, RNF38, ASB13, WNT5A, EFNB3, ARHGEF10, RPP40, MRPS30, MAP2K6, C7orf25, ARHGAP11A, APPL1, WWTR1, GSPT2, MOSPD2,
PEG3, GET1, SEPTIN6, FXYD3, CTC-338M12.4, YWHAZ, ATM, ELOA, PCDHAC2, PTER, SMAD1, KLHL9, JADE3, PRKY, PIGF, PGM3, PSME4, DIP2C, PEX11A, IPO9, PRKX, GEMIN4, TXNDC9, DNAAF4-CCPG1, SLK,
DYNC2LI1, ADAT1, PRRG1, ENO1, POP1, TRIM32, MLX, SAMM50, PRMT2, ZNF623, FBXW2, ZFC3H1, PCDHA6, ZDHHC14, MANEA, ADARB1, RFC4, ILRUN, AKR1C1, HGSNAT, EFCAB11, XK, N4BP2L2, PTPMT1, HS2ST1,
EPS15, RNASE4, NEBL, FAM114A2, LIMK2, METTL3, PSMD11, SNORD115-26, DICER1, DYRK2, NUBPL, DND1, NT5C1B-RDH14, CDC16, SEC22A, PCDHA3, SGMS1, SIDT2, HOXA1, PHACTR2, MINDY2, LCMT1, SNORD14D, PLCL2, NIBAN1,
AGPS, MED7, ZNF200, EVI5, LINC00273, U2SURP, FEM1B, SLC33A1, NAB1, MPPE1, TRIB3, SPTBN1, HDDC2, CDKN2C, PAFAH1B1, MOCOS, TNKS, HYAL2, SRD5A1, GAB2, ANKRD27, CCNE2, GUCY1B1, TASOR, RGL1,
NSMCE4A, PCDHA8, SCO2, PRR3, MKKS, EXOSC7, TCFL5, CPOX, FAM169A, PSAT1, RWDD3, MAPKAPK5-AS1, KANK1, ZNF552, ZNF174, NAP1L3, OSBPL3, BHLHE41, PAXIP1, EDEM3, MIR196B, AGL, SLC25A37, TRMT61B, MID1,
PCDHA1, ANXA4, MOCS2, DNA2, SLF2, F8, FBXO3, PIK3R4, PCDHA5, CPS1, CXADR, APPBP2, TANK, SNX1, E2F6, RSAD1, PCMTD2, DROSHA, MIEF1, SEPHS2, RFX5, CDK13, SLC25A13, TPK1, POGK,
MACIR, SHFL, SAP30, SYNC, COL4A6, DUSP11, MEIS2, TADA2A, PCDHA7, HOXA11, GOLGA5, KLHDC10, MIPEP, CUL3, BHLHE40, SPAG16, TRIP4, FUT4, ARMC8, SLC25A12, CEP68, MYH10, NCOA2, LIMD1, PIK3R1,
STK38L, ACAD8, TCF4, TBC1D9, SRGAP2, CDK19, MEX3D, FADD, NCKAP1, PSIP1, SCLY, DMXL2, PLEKHA5, BORA, ALG13, NUCKS1, ALG6, CLCN3, ATXN7L3B, PGRMC2, DCUN1D4, HOMER1, BTBD3, SCAMP1, PHF3,
STAMBP, FBXL4, FECH, SAXO6, TRIM14, MRPS31, FOXN3, SIKE1, TRAPPC11, NMI, LHX2, CAAP1, RANBP2, MRPL46, CFLAR, PCDHA11, LINC00667, FANCF, IFIT5, PALB2, HTATSF1, MCM10, ATP2C1, HIPK2, HDGFL3,
RDH14, ZCCHC2, HILPDA, FBXO11, LMNB1, TSPYL4, TFG, CASP8, PCDHA10, ATMIN, CBR3, RAD51D, RUNX1-IT1, SPAG9, TFB1M, ITPKB, PRKD3, PMS1, SP140L, GEMIN6, OSGEPL1, UTP25, PCLO, SLC25A40, BTN3A3,
MTAP, PCDHA12, ZBTB14, EEF1E1, BEX1, BCL2A1, HSP90B1, GCA, HOXA10-HOXA9, GPER1, DAB2, OXSM, VPS13A, MAP6D1, ZKSCAN4, METTL13, OSGIN2, DFFB, TMA16, RNF14, QKI, WDHD1, SYNJ2, MEF2C, TRIM16,
TSR3, SPART, KRAS, PRUNE1, TWF1, MTSS1, MAP3K7, PHF11, NCOR1, CBY1, TCEA2, EIF5B, ELL3, MMP16, CCDC68, GOLGA6L5P, GOLGA6L3P, SRSF7, LARP4, KIAA0485, SLC37A4, S100PBP, MSH6, ANKRA2, HOXA10,
CDC7, ENPP4, SP110, RABGAP1L, ZFP64, AGTPBP1, KIF2A, GLT8D1, INTS5, URI1, CCSER2, SNN, ABCC10, TMCC1, SNORD116-28, LRP12, RFC3, RIOX1, USP10

Up in PC3 cells (482):
PTPRJ, PDE4DIP, ZNF550, RSRC2, H2BC12L, STRN4, KLF6, MRE11, CYLD, ZBTB10, LOC100506403, CHIC2, GRM8, PEA15, AHR, RAPSN, SLC3A2, PLCB1, ZFP36, TXNIP, TNFSF9, XAGE1B, ZNF669, SIGLEC8, JUP,
ARIH1, ZGPAT, CYP4F3, ZNF335, TSC22D1, PLAGL2, FOSB, PELI1, FEZF2, TSC22D2, TSKS, EPB41L4A, TRA2A, MIR622, CYP4F2, GP1BB, TSPYL2, CDKN2AIP, PUM1, BTN3A3, MUC5AC, DLX2, AKIRIN1, PTEN, IL1RN,
IL3, IP6K2, POU3F3, LOC101060181, GGA2, LOC401317, PPIAL4A, H2AC8, BTF3P11, H3C3, JUN, SLC6A8, KLHL24, EFNB2, H1-10, PMAIP1, YTHDC1, CD1D, PSD4, UBE2H, RBM5, ATF6B, PMEPA1, H2BC11, BDNF,
H4C12, EGR1, SPAG8, EMX1, SAT1, KLHL20, TRPC7, CACNB4, POGZ, MAFG, H4C14, CLK4, MYH4, ZFHX4, ATXN3L, AKAP8L, SVEP1, CDKN1C, EIF1, VDAC1, SGK1, RND3, AKIP1, DCLK2, TNP1,
H2AC11, FLCN, SEPTIN5, LILRB4, DUX4L5, ZPR1P1, WEE1, ABO, PPIAL4G, ATP5MC2P1, H3C2, SRSF7, DUX4L6, FRMD4B, B4GALT1, IL33R, H4C2, SQSTM1, ZNF430, CBX4, H4C3, HNRNPA1, JMJD1C, SLC6A10P, TENT5C,
RGS9, PHF2, KCNQ1OT1, LEP, LOC100996761, TJP3, WAC, SLC6A1, YRDC, H4C8, MDM2, LIMA1, TNFAIP3, MS4A4A, POU2F1, BRD4, SRSF6, PLD1, H3C10, KLF4, H2BC7, SETD5, ATG14, RASA3, PDLIM5,
H1-6, CRISPLD2, CCNL1, GOLGA4, KLF2, MAFF, BCL6, TSPY8, ARHGDIA, H2AC15, SSX1, TSSK2, PRB1, CYP1A1, DLG2, SPATA1, SEC14L3, ARC, ITGAL, CNOT3, NMUR1, H4C16, H3C11, PDLIM7, ARID5B,
TMEM87A, ATF2, CEP152, RSRP1, KRT17, LOC57399, BTG2, PPP1R15A, NHERF2, H4C6, PTGER3, ZMYM5, LPAL2, RARB, SLC11A1, AFDN, ZNF134, NXF3, ZNF460, MSMB, H4C4, DCP1A, APOBEC3F, FOS, TUFT1,
H2AC13, DACH1, H2AC17, LOC100996724, EPHB1, SNAI2, CEACAM7, H4C15, LRTM1, H2AC25, PML, DUX4L4, CYP1B1, ADRB1, H2BC5, CASP1, IER5, NPPB, DUX3, KLF10, NEDD4L, DUX4L2, GOLGB1, PRDM2, CD6,
COQ10B, GTF2B, NCALD, ATF3, CLU, PHLDA1, HBP1, CKM, WASF2, PADI4, LILRB5, CEACAM21, PRCC, HMGB1P17, DUSP1, EDN1, IER2, H3C12, NUP58, LAMA4, NXF1, TMEM156, TFAP2A, NHLH2, DDIT3,
SIK3, CWH43, BACH1, CEBPB, JUND, PTPRB, KRT8P17, PAX8, GPRC5A, SSBP3, BAMBI, TIMM22, TSPY1, H2BC10, PPRC1, TRO, GBF1, MUC5B, SUPT20H, TFE3, CITED2, ZNF44, ARL14, PBOV1, ZNF586,
IFT140, TSPY4, HLA-E, AZGP1, PRB4, H2BC21, TEX14, EGOT, FAM53C, ATF4, SF3A1, PPIAL4C, H2AC16, PHACTR4, UGCG, IL37, H2AC18, H2AC4, TIPARP, EFNA1, NFKBIA, SMAD7, CCN1, SIRT1, MYLIP,
PVR, BMP8A, SLC30A1, GABRA5, REL, CAVIN2, ASF1B, DUX4, RHOB, H2AC12, E2F2, DLX4, IGHM, STC2, FOSL2, MYH3, LOC653513, CD55, RYBP, STK17B, TPP1, SKIL, LIG3, XYLB, ANP32D,
CAMK1D, PKM, CLK1, NEU1, H2BC4, CAPN3, EPPK1, TBC1D15, HBEGF, CD33, HES1, PBRM1, SPANXB1, IL6, H4C9, SEPTIN4, IKZF1, ARID4A, H3C1, VNN1, SNAPC1, MAP3K9, TSPY3, PILRB, H3C6,
TSR3, GEM, ZBTB43, DUX4L3, GADD45B, IL5, ID2, TSPY10, SP100, STX3, TRDV3, COMP, ACVR2A, PTHLH, SLC19A2, ABL2, KDM6A, BFSP1, RNF19B, IGHG1, FGF8, PNRC1, FLT3LG, KMT2D, PCYT1B,
DSPP, MAP1A, KRT14, PTPRC, TLN1, SCGB2A1, NRP2, BTG1, DKK3, FOXD3, KLF5, CSHL1, MCL1, JUNB, H4C11, DUX4L7, H2AC19, SPRR2B, RIT1, H3C8, HOXB8, CD83, LYZ, PLEKHM1, TF,
EEF1A2, HNRNPD, RBPMS, RNF10, ABCC6, SMOX, AMOTL2, BRD2, H2BC6, CCL5, DUX4L8, CREB5, YWHAE, CCN2, PDE7B, GPR87, CLCF1, LIMD1, MAP1LC3B, CYTH2, PIP5K1A, LY9, PARD6B, H2AC7, ANK2,
SFPQ, NME8, NR3C1, CALY, ZNF592, ARID1A, PTGER4, OTUD7B, COL6A1, LAMTOR3, FYB1, H2BC8, H4C1, RASSF1, KCNB2, GNRH1, ELF3, SYDE1, PDPN, ETS2, OGA, AREG, CALR, PLEKHS1, SEPT5-GP1BB,
ANKRD12, H3C4, TEF, MTMR3, TTC39A, LILRP2, HIC2, AOC1, H4C13, ZNF394, CPSF7, KYNU, RUNX1, H3C7, NUAK2, DUSP10, ZYX, ADM, ATF7IP, IL6R, ZFP36L1, GADD45A, ID3, CDKN1A, PCBP2,
H4C5, PDX1, SBNO2, IL11, PSPC1, FGFR2, PI4K2A
